AZD-3514
Homo sapiens, Enrichr library LINCS L1000 Chem Pert Consensus Sigs

Set type: genes differentially expressed after treatment with a drug or compound
Resource: https://maayanlab.cloud/sigcom-lincs/#/Download

Up-regulated or higher (246):
AAMDC, ABCC5, ABCD3, ACADM, ACADVL, ACAT1, ADAMTS1, ADD3, ADI1, AGA, AK1, AKR1C3, AKR7A2, AKR7A3, ALDH2, ALDH5A1, ALDH6A1, ALDH7A1, ANG, ANPEP, ARG2, ARMCX1, ARMCX2, ASL, ASPM,
ATP10A, ATP2A3, ATP6V1D, BDH2, BRCA1, BTG2, BTG3, CADM1, CAPG, CBR3, CCL20, CCN2, CCNE2, CD44, CD59, CDK1, CDO1, CEMIP2, CENPE, CENPU, CEP55, CETN2, CHI3L2, CHPT1, CREG1,
CRIP1, CSGALNACT1, CSRP1, CSTA, CTBS, CXCL2, CXCL8, CYB5R1, CYBA, DCK, DCXR, DDB2, DDX3Y, DERA, DGKA, DHFR, DHRS1, DHRS2, DHTKD1, DKK1, DLGAP5, DONSON, DTL, DUOX2, DUSP6,
DYRK3, ECI2, ECM1, EFCAB11, EFEMP1, EFHC1, EIF1AY, ENPP1, ETFB, EXT2, FABP4, FADS3, FAM111A, FAM117A, FAS, FCGBP, FKBP1B, FKBP3, FUCA1, FZD6, GALC, GCAT, GFPT2, GINS2, GLIPR1,
GLRX, GPN3, GPX1, GSTP1, GTPBP8, HACD1, HAS2, HAT1, HGSNAT, HIBCH, HS2ST1, HSD17B12, HSDL2, HTATIP2, ID1, IER3, IFT25, IL1B, IQGAP2, ITGAE, JCHAIN, KDELR3, KDM5D, KRCC1, KRT13,
LACTB2, LAGE3, LIG1, LMCD1, LTA4H, LTF, LXN, MAD2L1, MAGED1, MAMLD1, MAOB, MAP1A, MBNL2, MGST3, MLPH, MME, MPP1, MSRB2, MT1E, MT1F, MT1G, MT1H, MT1HL1, MT1M, MT1X,
MXRA7, MYBL1, MYH10, MYL9, NAGK, NAT1, NDC80, NDUFB1, NEU1, NIT1, NMT2, NMU, NPC2, NRIP3, NSG1, NTS, NUCB2, NUSAP1, OPTN, ORMDL2, OXCT1, PAPSS1, PAPSS2, PBK, PBXIP1,
PCK2, PCLAF, PCYOX1, PDLIM4, PEG10, PHYH, PLEKHB1, POLB, POLD4, POLR2L, PON3, POSTN, PPP1R3C, PPP3CA, PRKACB, PRKCQ, PROM1, PTTG1, PTX3, PXMP2, QDPR, RAB27A, RAD51C, RBKS, RBPMS,
RETREG1, RGS4, RNASEH2A, RPA3, RPS4Y1, RPS6KC1, RRAS, RRM1, SAR1B, SC5D, SCG5, SDC4, SERPINB9, SERPINE1, SERPINI1, SFRP1, SH3BGRL3, SIRT3, SLC1A1, SLC25A4, SLC35A3, SLC35E3, SMCO4, SNX7, SORT1,
STK10, STMN1, STXBP6, SULT1C2, TAF10, TAGLN, TCEAL9, THBD, TM7SF2, TMEM14A, TP53I3, TPST2, TRIP13, TSPAN13, TUBB2A, UAP1, UCHL1, WASHC3, ZDHHC11, ZNF331, ZSCAN18

Down-regulated or lower (246):
ABCC4, ACKR3, ACLY, ADGRE5, ADO, ADORA2B, ADRA2A, AFG2B, AMIGO2, ANKRD10, ANKS1A, APEX1, AQP3, BCAM, C1QA, C1QB, C2CD5, C7, CALB1, CANX, CARD10, CCL17, CCL19, CCL21, CD200,
CD93, CDA, CDC42EP3, CDH5, CDV3, CEACAM6, CHD7, CIAPIN1, CLC, CLEC2B, CNBP, CNDP2, COTL1, COXFA4L2, CST7, CTBP1, CTSG, CXCL10, CXCL11, CXCL9, CYP26B1, DACH1, DDIT4, DDX21, DKC1,
DNAJA1, DNAJA3, DUSP4, EFNA1, EGFR, EIF4B, EIF4G1, ELF4, EPHB2, ERBB2, ERG, FABP7, FASN, FBL, FCGR2A, FGFBP1, FGFR3, FJX1, FOXA1, FOXF1, FRAT2, FZD2, GAL, GBP1, GNL3,
GOLM1, GPR37, GPRC5A, GTF2I, HDGF, HEPH, HES1, HEY1, HMGA1, HMGCS2, HNRNPA1, HOPX, HOXB6, HSPA1A, HSPA6, HSPD1, IDO1, IFI44L, IFIT3, IGF2BP3, IKZF1, INAVA, INHBB, IRAK1, JADE2,
JUP, KAZN, KIF2A, KLF4, KLF5, KLK10, KLK6, KRT10, KRT17, KRT23, LAMP5, LAP3, LARP1, LDHA, LGR5, LHX1, LIMCH1, LMO2, LY6E, MAF, MAFB, MAGEA3, MAGEA6, MAP7, MARCKS,
MBD2, MCL1, MECOM, MGLL, MICALL1, MKRN1, MMP12, MNDA, MPPED2, MRFAP1L1, MS4A3, MTUS1, MUC16, MXI1, MYC, MYH11, MYLK, NDRG1, NETO2, NOLC1, NOP14, NOP16, NR2F1, NR2F2, ODC1,
OGT, P2RX5, PCBP1, PDGFD, PGAM1, PGK1, PIK3C2B, PKP3, PLK1, PLPP2, PMP22, PPA1, PPP1R14B, PRMT1, PRRC2B, PRSS8, PTCH1, PTGIS, PTPRO, PUDP, PVALB, PYCR1, RAD23B, RBFOX2, REPIN1,
RIPK4, RNASE1, RNASE2, RNF4, RNF44, RPIA, RRP12, RRS1, S100A2, S100A8, S100A9, S100P, SAMSN1, SCEL, SEC14L1, SET, SINHCAF, SLC25A14, SLC29A2, SLC2A1, SLC38A1, SLC3A1, SLC6A3, SMARCE1, SNRPE,
SNX11, SOX11, SOX4, SPARCL1, SPEN, SPINT1, SPON1, SRM, ST6GAL1, STC2, STK26, STOML2, STXBP2, TACSTD2, TBL1X, TBL1XR1, TBX2, TCERG1, TFRC, TGM2, TIMM13, TLE1, TM4SF1, TMEM176B, TNC,
TNFRSF21, TNIP1, TNNT1, TNS3, TOX3, TPBG, TPD52, TPSAB1, TPSB2, TRIB3, TRIM16, TSPAN12, TSPAN7, TSPAN8, TWNK, UTP14A, VWF, WASL, WDR74, WT1, ZFPM2
